# LJP006 HCC515 24H-sorafenib-10

Organism: Homo sapiens
Source: Enrichr library LINCS L1000 Chem Pert
Set type: genes differentially expressed after treatment with a drug or compound
Resource: https://clue.io/

Up-regulated or higher (117):
- ACOX2 (acyl-CoA oxidase 2)
- ANXA5 (annexin A5)
- AQP3 (aquaporin 3 (Gill blood group))
- ARF4 (ARF GTPase 4)
- ARHGEF2 (Rho/Rac guanine nucleotide exchange factor 2)
- ARL1 (ARF like GTPase 1)
- ARMCX2 (armadillo repeat containing X-linked 2)
- ARMCX3 (armadillo repeat containing X-linked 3)
- ASNS (asparagine synthetase (glutamine-hydrolyzing))
- ASS1 (argininosuccinate synthase 1)
- ATF3 (activating transcription factor 3)
- ATF4 (activating transcription factor 4)
- ATP6V1D (ATPase H+ transporting V1 subunit D)
- BASP1 (brain abundant membrane attached signal protein 1)
- BHLHE41 (basic helix-loop-helix family member e41)
- CARS1 (cysteinyl-tRNA synthetase 1)
- CD44 (CD44 molecule (IN blood group))
- CD55 (CD55 molecule (Cromer blood group))
- CHAC1 (ChaC glutathione specific gamma-glutamylcyclotransferase 1)
- CKAP4 (cytoskeleton associated protein 4)
- CST3 (cystatin C)
- CTSL (cathepsin L)
- CUTA (cutA divalent cation tolerance homolog)
- CXCL2 (C-X-C motif chemokine ligand 2)
- DAP (death associated protein)
- DDIT3 (DNA damage inducible transcript 3)
- DNAJB9 (DnaJ heat shock protein family (Hsp40) member B9)
- DUSP5 (dual specificity phosphatase 5)
- DUSP6 (dual specificity phosphatase 6)
- EIF4EBP1 (eukaryotic translation initiation factor 4E binding protein 1)
- EMP1 (epithelial membrane protein 1)
- FEZ1 (fasciculation and elongation protein zeta 1)
- FKBP14 (FKBP prolyl isomerase 14)
- FOSL1 (FOS like 1, AP-1 transcription factor subunit)
- GADD45A (growth arrest and DNA damage inducible alpha)
- GARS1 (glycyl-tRNA synthetase 1)
- GDF15 (growth differentiation factor 15)
- GRB10 (growth factor receptor bound protein 10)
- HBEGF (heparin binding EGF like growth factor)
- HERPUD1 (homocysteine inducible ER protein with ubiquitin like domain 1)
- HPGD (15-hydroxyprostaglandin dehydrogenase)
- HSBP1 (heat shock factor binding protein 1)
- HSPA13 (heat shock protein family A (Hsp70) member 13)
- ICAM1 (intercellular adhesion molecule 1)
- ICAM3 (intercellular adhesion molecule 3)
- IDS (iduronate 2-sulfatase)
- IFRD1 (interferon related developmental regulator 1)
- IGKC (immunoglobulin kappa constant)
- IGKV1-5 (immunoglobulin kappa variable 1-5)
- IGKV4-1 (immunoglobulin kappa variable 4-1)
- JAG1 (jagged canonical Notch ligand 1)
- KCNN4 (potassium calcium-activated channel subfamily N member 4)
- KDELR2 (KDEL endoplasmic reticulum protein retention receptor 2)
- KDELR3 (KDEL endoplasmic reticulum protein retention receptor 3)
- LDLR (low density lipoprotein receptor)
- LGALS3 (galectin 3)
- LMNA (lamin A/C)
- MAFF (MAF bZIP transcription factor F)
- MAMLD1 (mastermind like domain containing 1)
- MAP4K4 (mitogen-activated protein kinase kinase kinase kinase 4)
- MIR22HG (MIR22 host gene)
- MS4A1 (membrane spanning 4-domains A1)
- MT1G (metallothionein 1G)
- MT1H (metallothionein 1H)
- MT1X (metallothionein 1X)
- MT2A (metallothionein 2A)
- MTHFD2 (methylenetetrahydrofolate dehydrogenase (NADP+ dependent) 2, methenyltetrahydrofolate cyclohydrolase)
- NR4A2 (nuclear receptor subfamily 4 group A member 2)
- NT5E (5'-nucleotidase ecto)
- NUPR1 (nuclear protein 1, transcriptional regulator)
- ODC1 (ornithine decarboxylase 1)
- PALLD (palladin, cytoskeletal associated protein)
- PCK2 (phosphoenolpyruvate carboxykinase 2, mitochondrial)
- PGM3 (phosphoglucomutase 3)
- PHLDA1 (pleckstrin homology like domain family A member 1)
- PHLDA2 (pleckstrin homology like domain family A member 2)
- PLAU (plasminogen activator, urokinase)
- PLAUR (plasminogen activator, urokinase receptor)
- PLEKHA5 (pleckstrin homology domain containing A5)
- PLPP3 (phospholipid phosphatase 3)
- PPARG (peroxisome proliferator activated receptor gamma)
- PPIB (peptidylprolyl isomerase B)
- PTX3 (pentraxin 3)
- PYCR1 (pyrroline-5-carboxylate reductase 1)
- RABAC1 (Rab acceptor 1)
- RBKS (ribokinase)
- RCN1 (reticulocalbin 1)
- RELB (RELB proto-oncogene, NF-kB subunit)
- RIOK3 (RIO kinase 3)
- RIOX2 (ribosomal oxygenase 2)
- S100A11 (S100 calcium binding protein A11)
- S100A2 (S100 calcium binding protein A2)
- SARS1 (seryl-tRNA synthetase 1)
- SDC4 (syndecan 4)
- SEC22B (SEC22 homolog B, vesicle trafficking protein)
- SEC31A (SEC31 homolog A, COPII component)
- SFTPB (surfactant protein B)
- SGCE (sarcoglycan epsilon)
- SHMT2 (serine hydroxymethyltransferase 2)
- SLC39A8 (solute carrier family 39 member 8)
- SLC7A11 (solute carrier family 7 member 11)
- SNAI2 (snail family transcriptional repressor 2)
- SPP1 (secreted phosphoprotein 1)
- STX1A (syntaxin 1A)
- TNFRSF10B (TNF receptor superfamily member 10b)
- TNFRSF12A (TNF receptor superfamily member 12A)
- TNIP1 (TNFAIP3 interacting protein 1)
- TSC22D3 (TSC22 domain family member 3)
- TTC3 (tetratricopeptide repeat domain 3)
- UBE2E3 (ubiquitin conjugating enzyme E2 E3)
- UFM1 (ubiquitin fold modifier 1)
- UQCRH (ubiquinol-cytochrome c reductase hinge protein)
- VEGFA (vascular endothelial growth factor A)
- WARS1 (tryptophanyl-tRNA synthetase 1)
- WIPI1 (WD repeat domain, phosphoinositide interacting 1)
- YARS1 (tyrosyl-tRNA synthetase 1)
- YIF1A (Yip1 interacting factor homolog A, membrane trafficking protein)

Down-regulated or lower (158):
DCN, RRM2, SPAG5, LEF1, HMGB2, KIF15, CDK1, CCNF, NEMP1, NCAPG2, CENPF, GTSE1, PRKAR2B, NPY1R, SPARC, SHCBP1, MYLK, ASRGL1, DCK, CHAF1A, ATAD2, KIF18B, UBR7, ESPL1, LUM,
POLE2, ALDH1A1, E2F8, MKI67, CDKN3, KIF20A, TMSB15A, BUB1, DLGAP5, FGFR3, NCAPG, STIL, SYNE2, ANP32E, TACC3, TIMELESS, H2AX, ASF1B, MSH2, CDT1, NUSAP1, OIP5, RAD54B, MCM3, HSPA2,
PLK1, AEBP1, PROM1, TPX2, MCM5, KANK2, EZH2, GPER1, NASP, HJURP, MCM7, MX1, GINS2, PRKCB, STMN1, SMC2, PRIM1, SMC4, TRIM14, ALDH1A2, CENPA, SNX10, HELLS, TYMS, MCM6,
RACGAP1, PSRC1, LMNB1, NSD2, HOXC6, LIG1, KNTC1, PBK, KIF14, ASPM, RARRES2, KRT15, RMI1, IDH2, CDC20, CENPU, AMFR, SRSF6, VRK1, TMPO, CEP55, MCM2, MELK, CP, TK1,
FEN1, RAD51, BARD1, PPP2R1B, FANCI, NEK2, MCM4, TOP2A, TSPAN12, TRIP13, NTS, KIF11, ENPP2, PCLAF, HADH, NCAPD2, SUV39H1, SPC25, SLBP, YKT6, RGS5, CCNE2, MYBL2, RRM1, CCNA2,
BUB1B, DTL, BIRC5, HMMR, RAD51AP1, MYB, CDC25A, AURKA, IGFBP3, POLE, PRC1, MCM10, ZWINT, PRSS23, TTK, NDC80, PLK4, CDC6, TMEM97, TAGLN, RFC5, DAPK1, NCAPH, PCNA, KIF23,
MSH6, TF, CDKN2C, GINS1, KIF4A, FOXM1, BRCA1, CENPE
